Organism: Mus musculus
Source: Enrichr library HDSigDB Mouse 2021
Set type: gene signatures collected for Huntington's disease research
Resource: https://www.hdinhd.org/

Genes (21):
Adra2a, Barhl1, Barhl2, Bmper, Chrm2, Galnt14, Kcnab3, Lef1, Lhx9, Mab21l1, Mab21l2, Meis2, Nexn, Pdzrn3, Plscr5, Pou4f1, Shox2, Sln, Sp5, Tfap2b, Tfap2d

Set: Markers Of Superior Colliculus In Mesencephalon PMID22996553
Study: PMID:22996553
